Organism: Homo sapiens
Source: Harmonizome dataset Carcinogenome Chemical Perturbation Carcinogenicity Signatures
Set type: small molecule perturbation
Association: gene-small molecule perturbation associations by differential expression of gene following small molecule perturbation
Measurement: gene expression by L1000 assay

Increased expression (8):
STAP2, PNKP, SSBP2, DCUN1D4, ZNF274, UGT2B17, EPHB2, SQOR

Decreased expression (10):
- CRK (CRK proto-oncogene, adaptor protein)
- S100P (S100 calcium binding protein P)
- DIPK1A (divergent protein kinase domain 1A)
- RHOB (ras homolog family member B)
- TIMM9 (translocase of inner mitochondrial membrane 9)
- HMGCS1 (3-hydroxy-3-methylglutaryl-CoA synthase 1)
- ALDH1A1 (aldehyde dehydrogenase 1 family member A1)
- ARHGEF12 (Rho guanine nucleotide exchange factor 12)
- CXADR (CXADR cell adhesion molecule)
- PSD3 (pleckstrin and Sec7 domain containing 3)

Gene set: CRCGN015_HEPG2_48H:B06
DMSO perturbation at 48 h in HEPG2 (Carcinogenome)
